CPC015 HT29 6H-domperidone-10.0
Homo sapiens, Enrichr library LINCS L1000 Chem Pert

Set type: genes differentially expressed after treatment with a drug or compound
Resource: https://clue.io/

Up-regulated or higher (69):
OXA1L, NTRK2, CBFA2T2, CA12, DNTTIP2, AK2, ZNF787, AKR1C1, LSM14A, BLK, BLOC1S1, RARB, ATF4, CASP10, ARHGAP11A, ZSCAN12, BLNK, ZNHIT6, MISP, TATDN2, IGHM, AOX1, ZNF79, C5, ATP2C1,
DSG2, POLR1HASP, NOTCH1, ZRSR2, CDK2, ZZEF1, BATF, SKIC2, MELK, RNF34, CRISP1, AKAP8, GAR1, NR2F6, ZNHIT3, HESX1, MNAT1, EIF4B, CD4, AAK1, PNLIPRP2, GYG2, PYGL, ZPBP, EP400,
COPS8, HARS1, ZYX, ST3GAL6, RETREG2, ABCC6, PIP4K2B, ATP6V0C, CRYZ, NAXD, ZNF783, PPIG, ZNF839, SQOR, EPAS1, INVS, ZNHIT2, FGFR2, CASP2

Down-regulated or lower (28):
- TIMM9 (translocase of inner mitochondrial membrane 9)
- ANKRA2 (ankyrin repeat family A member 2)
- KLHL27 (kelch like family member 27)
- ASXL2 (ASXL transcriptional regulator 2)
- NR3C1 (nuclear receptor subfamily 3 group C member 1)
- GAS2 (growth arrest specific 2)
- MVB12B (multivesicular body subunit 12B)
- HMOX1 (heme oxygenase 1)
- TMA16 (translation machinery associated 16 homolog)
- SH3BP5 (SH3 domain binding protein 5)
- BICD1 (BICD cargo adaptor 1)
- TAFAZZIN (tafazzin, phospholipid-lysophospholipid transacylase)
- ABCA5 (ATP binding cassette subfamily A member 5)
- MBNL1 (muscleblind like splicing regulator 1)
- IPPK (inositol-pentakisphosphate 2-kinase)
- ADCK2 (aarF domain containing kinase 2)
- ARHGAP28 (Rho GTPase activating protein 28)
- CTRB2 (chymotrypsinogen B2)
- TBX10 (T-box transcription factor 10)
- NTRK2 (neurotrophic receptor tyrosine kinase 2)
- DNASE1L1 (deoxyribonuclease 1 like 1)
- OR10J1 (olfactory receptor family 10 subfamily J member 1)
- DNAJB2 (DnaJ heat shock protein family (Hsp40) member B2)
- PLA2G2E (phospholipase A2 group IIE)
- COL6A1 (collagen type VI alpha 1 chain)
- SNHG20 (small nucleolar RNA host gene 20)
- IARS2 (isoleucyl-tRNA synthetase 2, mitochondrial)
- PMS2P5 (PMS1 homolog 2, mismatch repair system component pseudogene 5)
